Gene list: NCR2
Species: Homo sapiens
Database: Enrichr library LINCS L1000 CRISPR KO Consensus Sigs
Set type: genes differentially expressed after knockdown, knockout, mutation or overexpression of the named gene
Resource: https://maayanlab.cloud/sigcom-lincs/#/Download

Up-regulated or higher (246):
KLK6, CLDN10, CLDN7, B3GNT2, NFKBIA, LGMN, SRSF5, CX3CL1, RNF130, DAB2, SPRY2, ESRP1, KLK10, NRCAM, SSBP2, EIF3A, ADAMTS5, MYO5C, TSPAN1, SORL1, ARMCX2, GSN, MPO, EIF5A, FXYD6,
MKI67, ICA1, NPR3, SPTBN1, ZNF91, DLK1, CREB3L2, SOX9, MUC16, PEG10, SELENOT, HACD1, CXCL1, ALDH1A3, FZD6, ERP44, F3, CRABP2, PODXL, DTX4, RIPK2, STX7, PXDN, LYN, MUC5B,
FBN2, PLEKHS1, ATP9A, FBN1, ATF3, KCTD12, GALNT7, DLST, EYA2, GATA6, MNAT1, ASCL1, EIF2S3, NCAM1, SSR3, PADI2, STAR, ZYX, SLC4A4, CXCL8, KRT23, TGFBR2, MYOF, COBL, ADGRE1,
YPEL5, IL1B, SERPINB2, MAP7, HSP90B1, JMJD6, PNN, ANXA1, TNFSF10, MSX1, TNFAIP3, MGLL, FMO2, GOLGA8A, LAIR1, RASSF2, BEX4, FOXC1, NFIB, CALD1, SLPI, NOLC1, MBD2, PRKCH, HSP90AA1,
LTF, RGS5, TF, PROM1, FRMD4B, ATP6V1D, PLAUR, ARL6IP5, IRF6, WDR7, PITX1, GABRP, LIMCH1, KLF6, ADAM28, KHDRBS3, TPM4, BSPRY, SLC1A3, YIPF5, PEG3, MFAP5, CYBB, RRAGD, GUCY1A1,
PCYOX1, PFKP, EGR1, CNN1, CRK, MPDZ, SORBS2, SHTN1, MTUS1, TMPRSS4, RSL1D1, ETS1, GRAMD2B, ACTN1, TACSTD2, AUTS2, BAZ2B, ANXA3, ERAP2, TREM1, ZNF706, ZFHX4, DUSP10, CES1, SOBP,
MARCKS, KDELR3, LXN, AHCYL1, SFRP1, SAT1, SRSF1, OXTR, TARBP1, COL9A3, PTHLH, CHP1, FNDC3B, EDN1, KLF9, DST, BMP4, SPRR3, RARRES1, PDE4B, AKAP12, COG7, KIF5C, ETHE1, ELF5,
PDE8B, CDH2, NEBL, OSBPL1A, KRT7, CAPN6, LTBP2, ALDH6A1, FHL1, ALDH1A1, TNFAIP2, CD163, PDE4DIP, LCN2, MAFF, CRYBG3, ZKSCAN1, RHOBTB1, HSPD1, IFI44L, PLK3, TAGLN2, WASHC4, CCNL1, ZDHHC6,
PCM1, LIPG, BIK, PLAGL1, ABCA1, ABLIM1, TMEM230, B4GALT1, CXCL12, GASK1B, ATP5F1C, RBMS1, ACTG2, TGM2, CHD9, ASPH, ZMYND11, GNAS, SLC12A2, GDI2, DIXDC1, ADAM10, TMCC1, TFRC, FAM171A1,
RSRC2, CCNG1, GLIPR1, OPTN, S100P, EHF, ALCAM, TRIM16, CD14, VPS13B, SCGB2A1, BHLHE41, MPHOSPH8, BTG1, PDZRN3, ANO1, RSRP1, LPXN, SERPINB1, MS4A3, TMOD3

Down-regulated or lower (245):
AADAC, ABCC4, ACAN, ACOT7, ACP5, ADAT1, ADGRG2, ADIRF, AEBP1, AKAP7, AKR1C1, AKR1C2, AKR7A2, ALOX15B, ALOX5, ANGPTL2, ANXA4, APOD, AQP3, ARG2, ARL4A, ARNT2, ATP5ME, BCAM, BCL7B,
BNIP3, BRD4, BRINP1, C1R, C4BPA, CA12, CACNA2D2, CAMSAP2, CASP10, CAV1, CCL19, CD320, CD38, CD40, CDC20, CDC7, CHAC1, CHI3L1, CHMP6, CLGN, CNIH4, COCH, COL17A1, COL2A1, COL6A2,
COMP, CREBBP, CRISPLD2, CTH, CTSK, CXCL14, CYB5A, CYP1B1, CYP26B1, DBF4, DCXR, DDX3Y, DEGS1, DESI2, DHCR24, DMBT1, DNAJA3, DSC1, EEF1A2, EIF1AY, ELF4, ELN, EML3, EMP3, EPHB6,
FABP1, FAM162A, FASN, FBLN1, FBLN2, FCGR2C, FGFR1, FGFR3, FKBP11, FKBP1B, FLG, FRG1, FRZB, FST, FTH1, FXYD2, G3BP2, GCG, GCLM, GGH, GJA1, GLRX2, GPX3, GSPT2, HMGB2,
HOPX, HOXD1, HPGD, HSD17B2, ID1, IGFBP1, IGFBP6, IL13RA2, IL7R, IPO13, ISYNA1, ITPR3, JCHAIN, KAT2B, KCNS3, KDM5D, KIAA0232, KRAS, KRT1, KRT10, LAMC1, LEF1, LPCAT1, LRRC15, LSM4,
LSM5, LSM6, LY6E, MAOA, MCUR1, MDK, MFHAS1, MMD, MPC2, MT1M, MYBL1, NAMPT, NCOA2, NEFH, NELL2, NETO2, NFATC3, NMU, NOTCH3, NPTX2, NPY1R, NRGN, NTS, NUP54, NUSAP1,
NVL, ODC1, OGFOD3, ORC1, P3H2, P4HA1, PAQR3, PDE4A, PDPK1, PFDN4, PHGDH, PHTF2, PKP1, PLA1A, PLCB3, PLEKHM1, PLIN2, PLPPR1, PNOC, POLE2, PPP1R3C, PRDX2, PRDX4, PRKCZ, PRSS3,
PSMD4, PSPH, PTGS2, PTK2B, PTP4A3, RAB33A, RACGAP1, RAPGEF2, RBBP8, REX1BD, RNASE1, RNF19B, RNF43, RPA3, RPS4Y1, RXRA, SDC1, SELENBP1, SERPINE2, SERPINI1, SFTPD, SH3BGRL3, SIDT2, SIKE1, SLC25A14,
SLC37A4, SLC3A1, SLC6A8, SLC7A8, SMYD3, SNAI2, SNX10, SOCS1, SP3, SPON2, SPRED2, STAG2, SUCO, SV2B, SYNGR3, TATDN2, TAX1BP3, TECR, TGFBI, THAP7, THY1, TMEM106B, TMEM106C, TMEM158, TMEM38B,
TMEM45A, TNFAIP6, TOB1, TOR3A, TPSAB1, TPSB2, TSNAX, TSPAN4, TUBB2B, UAP1, UROD, USP7, VAMP2, VCAM1, WDR13, WTAP, XCL1, YTHDF2, ZBTB18, ZNF217
